Organism: Homo sapiens
Source: Enrichr library LINCS L1000 Chem Pert
Set type: genes differentially expressed after treatment with a drug or compound
Resource: https://clue.io/

Up-regulated or higher (105):
- ADRA1A (adrenoceptor alpha 1A)
- ALDH18A1 (aldehyde dehydrogenase 18 family member A1)
- ANXA2P1 (annexin A2 pseudogene 1)
- APMAP (adipocyte plasma membrane associated protein)
- ATP11B (ATPase phospholipid transporting 11B (putative))
- BEX4 (brain expressed X-linked 4)
- CDC14A (cell division cycle 14A)
- CDC14B (cell division cycle 14B)
- CEBPZ (CCAAT enhancer binding protein zeta)
- CEP72 (centrosomal protein 72)
- CFAP68 (cilia and flagella associated protein 68)
- CLEC16A (C-type lectin domain containing 16A)
- COL4A3 (collagen type IV alpha 3 chain)
- COPZ1 (coat protein complex I subunit zeta 1)
- CTNNAL1 (catenin alpha like 1)
- CWC25 (CWC25 spliceosome associated protein)
- DBI (diazepam binding inhibitor, acyl-CoA binding protein)
- DCAF11 (DDB1 and CUL4 associated factor 11)
- DKFZP434A062 (uncharacterized LOC26102)
- DNMT1 (DNA methyltransferase 1)
- DNTTIP2 (deoxynucleotidyltransferase terminal interacting protein 2)
- DTNA (dystrobrevin alpha)
- DTX2 (deltex E3 ubiquitin ligase 2)
- EIF4B (eukaryotic translation initiation factor 4B)
- ENPP1 (ectonucleotide pyrophosphatase/phosphodiesterase 1)
- FBXO9 (F-box protein 9)
- FGFR4 (fibroblast growth factor receptor 4)
- FSD1 (fibronectin type III and SPRY domain containing 1)
- GABPB1 (GA binding protein transcription factor subunit beta 1)
- GAPDH (glyceraldehyde-3-phosphate dehydrogenase)
- HAVCR1 (hepatitis A virus cellular receptor 1)
- HLA-DRA (major histocompatibility complex, class II, DR alpha)
- HNRNPA3 (heterogeneous nuclear ribonucleoprotein A3)
- HSPA1L (heat shock protein family A (Hsp70) member 1 like)
- HUNK (hormonally up-regulated Neu-associated kinase)
- HUWE1 (HECT, UBA and WWE domain containing E3 ubiquitin protein ligase 1)
- IDS (iduronate 2-sulfatase)
- IDUA (alpha-L-iduronidase)
- IFNGR1 (interferon gamma receptor 1)
- IGHM (immunoglobulin heavy constant mu)
- IL16 (interleukin 16)
- IL21R (interleukin 21 receptor)
- IMPG1 (interphotoreceptor matrix proteoglycan 1)
- INTS9 (integrator complex subunit 9)
- IPO7 (importin 7)
- ITGB2 (integrin subunit beta 2)
- ITPR1 (inositol 1,4,5-trisphosphate receptor type 1)
- ITPR2 (inositol 1,4,5-trisphosphate receptor type 2)
- JMJD7 (jumonji domain containing 7)
- JUN (Jun proto-oncogene, AP-1 transcription factor subunit)
- KCNMA1 (potassium calcium-activated channel subfamily M alpha 1)
- KCNQ2 (potassium voltage-gated channel subfamily Q member 2)
- KDM5B (lysine demethylase 5B)
- KRT31 (keratin 31)
- LAPTM5 (lysosomal protein transmembrane 5)
- LCK (LCK proto-oncogene, Src family tyrosine kinase)
- LHX3 (LIM homeobox 3)
- LMO4 (LIM domain only 4)
- MAP2K2 (mitogen-activated protein kinase kinase 2)
- MAPK1IP1L (mitogen-activated protein kinase 1 interacting protein 1 like)
- MBNL1 (muscleblind like splicing regulator 1)
- MLEC (malectin)
- MPZL1 (myelin protein zero like 1)
- MSX1 (msh homeobox 1)
- MT1G (metallothionein 1G)
- NCR3 (natural cytotoxicity triggering receptor 3)
- NOX4 (NADPH oxidase 4)
- NPAS2 (neuronal PAS domain protein 2)
- NR2E3 (nuclear receptor subfamily 2 group E member 3)
- NR4A1 (nuclear receptor subfamily 4 group A member 1)
- NR4A3 (nuclear receptor subfamily 4 group A member 3)
- NTRK2 (neurotrophic receptor tyrosine kinase 2)
- OGFRL1 (opioid growth factor receptor like 1)
- PAH (phenylalanine hydroxylase)
- PHKA1 (phosphorylase kinase regulatory subunit alpha 1)
- PPFIBP2 (PPFIB scaffold protein 2)
- PPIA (peptidylprolyl isomerase A)
- PPP1R14B (protein phosphatase 1 regulatory inhibitor subunit 14B)
- PROM1 (prominin 1)
- PRPF18 (pre-mRNA processing factor 18)
- PRR14 (proline rich 14)
- PRRC2C (proline rich coiled-coil 2C)
- PSMB1 (proteasome 20S subunit beta 1)
- PTGDR (prostaglandin D2 receptor)
- PTGES (prostaglandin E synthase)
- PVR (PVR cell adhesion molecule)
- PWP1 (PWP1 homolog, endonuclein)
- SFRP1 (secreted frizzled related protein 1)
- STX1A (syntaxin 1A)
- TAF6 (TATA-box binding protein associated factor 6)
- TAFAZZIN (tafazzin, phospholipid-lysophospholipid transacylase)
- TALDO1 (transaldolase 1)
- TANC2 (tetratricopeptide repeat, ankyrin repeat and coiled-coil containing 2)
- TAPBPL (TAP binding protein like)
- TBC1D1 (TBC1 domain family member 1)
- TMEM230 (transmembrane protein 230)
- TXNRD1 (thioredoxin reductase 1)
- UBR7 (ubiquitin protein ligase E3 component n-recognin 7)
- USP15 (ubiquitin specific peptidase 15)
- XK (X-linked Kx blood group antigen, Kell and VPS13A binding protein)
- YME1L1 (YME1 like 1 ATPase)
- YRDC (yrdC N6-threonylcarbamoyltransferase domain containing)
- ZKSCAN5 (zinc finger with KRAB and SCAN domains 5)
- ZWILCH (zwilch kinetochore protein)
- ZWINT (ZW10 interacting kinetochore protein)

Down-regulated or lower (68):
ABHD5, ACVRL1, ADRB2, AHSA1, ALX3, ARHGAP25, ARHGAP35, ARL2BP, ARPP19, ARTN, ASAP3, ASGR2, ATP6V1F, AVP, B4GALT4, BBX, BEND5, BRCC3, CAPN6, CD164, CD6, CGGBP1, CIB2, CLDN7, DCTN5,
DENND3, DENR, DLEC1, DLG3, DYNLL1, EIF5B, ERG, ERG28, FMO2, FRZB, FUT6, FXR1, GOLGB1, IFNA2, JPT2, LDB3, MRPS2, MTERF3, PIK3R3, PRAF2, PRKAR1A, PRKAR1B, PTPRK, PYCR1, RAB11B,
RETREG2, RRAGA, SLC25A16, SPX, UFM1, UTP25, WIPI1, ZNF783, ZNF787, ZNF79, ZNHIT2, ZNHIT3, ZNHIT6, ZPBP, ZSCAN12, ZSCAN16, ZYX, ZZEF1

Set: CPC006 SKMEL28 6H-BRD-K25690923-40.0
